Perturbed factor: SF1 (DataSet_01_146)
Species: Homo sapiens
Database: KnockTF
Method: differential expression after knockdown or knockout of a transcription factor or cofactor; direction is not given

Most changed genes, in the source's order (500):
SELENBP1, IGFBP5, RGS5, SULT2A1, CADPS, IL23R, PCOLCE2, THBS1, PDE2A, CALN1, MATN2, LIX1, NOSTRIN, STAR, GSTA3, ABCG2, ATP8B1, TGFBI, MCTP2, ST8SIA5, PLA2G1B, ITGA9, MAPK4, NOTUM, TNC,
CYP11A1, ADAMTS9, MC2R, ITGA8, IGF1, FN1, PTGS1, NFE2L3, UNC5B, MTSS1, LXN, ANGPTL1, TGFB2, SPARCL1, TMEM266, CHGB, LECT2, TGFB3, PLPPR1, SORCS1, CYP17A1, JAG1, SV2B, TMEM163, MBNL3,
RASGRF1, KIAA0040, CHRNA5, CTH, DOCK11, VSNL1, PRR15, C9orf72, MAL2, DOCK10, PDK1, PGM5, SHOC1, GSTA1, CRYAB, ALDH1A1, CCDC141, OTULINL, MITF, ENC1, CCN3, RCAN2, ELOVL3, KCNN2, GPAM,
MID2, SMYD2, LRRC17, CPM, TFPI2, DAPL1, BMF, GPR174, NR4A3, FBN2, TTN, DCLK1, GRPR, KIF26B, PGR, CHST11, SEMA7A, HCN1, DIPK2A, CYP19A1, MYOF, GABRG1, SLC16A7, PI15, ISM1,
ACP3, TMSB4X, ABCB4, SAMD3, KIF3A, ELMO1, CD79A, NT5DC3, SNORD25, BRPF3, KCNJ5, DDAH1, RELN, GNRHR, ENPP3, HOMER2, TNFAIP3, SKA1, TTC39B, TP53INP1, GPNMB, MMP2, FABP3, SLC19A2, PAPSS2,
KIT, LSP1, GRAMD2B, CPB1, SOAT1, SIGLEC11, KHDRBS3, SMAGP, MTFR1, SLC14A1, DSG2, KIF21A, L3MBTL3, ID3, GPSM2, LYVE1, ID1, ENPP1, HBEGF, FRK, PGM2L1, IQGAP2, CACNG2, LONRF2, LY6E,
EDNRA, FLRT2, EPB41L1, AGTPBP1, CLRN1, CYP21A2, CDRT4, GASK1B, PHLDB2, NXPH3, ACSS1, MAN1A1, BOC, OGN, CACNA1D, S100A4, JAM2, MYRIP, HSPA12A, AGTR1, WIF1, SCG3, ST3GAL5, PTCH1, PLAT,
STARD8, PROK1, SCARNA7, HERPUD1, DNAJC15, SPC25, C4orf33, OGFRL1, MIR21, NPNT, FAM171A2, FSTL1, DLX3, C2CD2, POLQ, GK, CEP152, TRIB1, LPA, HSD17B7P2, PDE4B, GPRIN3, CROT, DLX2, HOXB13,
NR5A1, MYBL1, SDC2, STAMBPL1, GSTA2, PELI1, SERPINA5, KCNB1, SPINK7, CPD, S100A10, ELOVL6, MAFB, RNF150, BRCA2, SNORD114-2, TNNI2, CKAP2L, SPATS2L, PRKCD, RASA4, LOC654342, GRIN2A, RAD51, NEIL3,
CEP55, CENPW, AFP, BAMBI, KCNJ8, ADGRL3, DDX10, COL3A1, CCL2, FIBCD1, DOCK8, SCARB1, CASZ1, TMEM65, GABBR2, ORM1, NKD1, EFNA5, RASL11B, ABLIM2, TNS3, KCNMB4, SYTL2, FDXR, MTUS1,
TSPAN33, IFIH1, GRAP, CLMN, SLC1A5, GPRC5A, SAMD5, PDZRN3, SULT1E1, ABR, DIO2, BAIAP2L1, UNC13A, LCOR, ATP1B2, PDE11A, FRAS1, FSD1L, RUMY2, PNPLA1, GNG2, CCDC80, TRIB2, DNAAF9, MIR32,
MYLK, OLFML2A, TMEM63C, CDKL5, EXO1, ST6GAL1, FAM171B, LPCAT2, CHL1, SH3BP5, MKI67, DOCK5, GABRE, ZNF836, DUSP6, OXCT1, RIMS2, KLHL3, WDR17, FCHSD2, MYLIP, UNC13B, FREM2, CUX2, ITSN2,
AXL, IFRD1, SYP, FHL2, ACADSB, MPPED2, RUNX2, AFAP1, TLE3, GDF11, CADPS2, BCL2L11, PRKAG2, KLHL4, SEZ6L, STAG3L4, AMHR2, LOC81691, KLHL5, ESR2, PRKG1, HEY1, ADGRE5, LRRC4B, CNIH3,
SRRM4, MTMR4, ING2, DSP, RBM47, ENTREP1, SKA3, MED12L, APOBEC3B, KIF20B, GLI3, RAB38, HSD3B2, P2RX5, PCGF5, MERTK, SPINK5, TACC1, TSPAN12, ELK3, ATP1A3, HOXC13, ZBTB7C, NID2, NOTCH3,
DDIT3, GXYLT2, PARVB, RTKN2, CTSS, RAB15, MVK, ATP1B1, ECM1, SGK3, CDCA3, RBM11, KMO, ABCA5, ZFHX4, PRSS23, SLC1A2, CLCN5, IFITM2, CACNB2, PLCD4, RBPMS, TXNDC16, KIF18A, MAMLD1,
PKP2, CIDEB, LYAR, NEFL, ATXN1, FAM114A1, HEG1, PPM1E, PALMD, SORBS2, ODAM, XKR4, TIMP3, SLAIN1, CACNA1C, ZNF75D, NPY1R, ROBO1, SLC4A8, BARD1, MYB, TLR6, TMEM64, PPM1L, MRAS,
SMS, CEBPD, STK17B, VLDLR, ENOSF1, GNAO1, TNFSF10, CFAP221, SPRING1, MCM9, DIAPH3, CCDC18, EEF2K, SLC30A10, EDA2R, CAPN2, SGO2, TSPAN11, NBEAL1, GLT8D1, CAMK1, FEZ1, FAR2, BLM, SFRP1,
NDRG4, MSX2, SNORD64, PITPNM2, PTPRH, CIT, ALDOC, FAM169A, LOC728323, PABIR3, NAV2, ZNF83, FST, KCNA4, GPR37, CCDC69, CDC45, TAF4B, ARMH4, OR2T8, FNIP2, RAB11FIP2, OSR2, SYNE1, KLHL13,
ZNF488, P2RY2, HMMR, ACSS3, TP53I3, SPRY4, ARHGAP18, SLC9A7, SYT14, SLC2A1, GAD1, GREB1L, GINS4, LGALS3BP, PCLO, VDR, ARHGEF6, NRCAM, LIN9, ADAMTS3, GALM, NFASC, EZR, C1QTNF1, MAML2,
MINDY2, PTPN13, NFKB1, PLXNB1, ETS2, LRP12, LGR4, SP140L, SASS6, CNN2, PCCA, VAV2, GALNT10, GLT8D2, ALDH2, ATOH8, SYNGR4, CEACAM1, ABCB1, SCG5, UAP1, PLP2, ZNF107, SLC1A4, CENPF
